GSE264621 1 V 6 SECRETIN HUMAN
Homo sapiens, Enrichr library RummaGEO DrugPerturbations 2025

Study: GSE264621
Set type: genes differentially expressed after treatment with a drug or compound
Resource: https://rummageo.com/

Up-regulated or higher (817):
NEBL, TAS2R10, ECT2, MUC17, ACTL9, CEP15, SLC38A9, PPWD1, EIF3M, DSG4, LSM8, KIF14, TMEM60, METAP2, MUC2, RPS6KB1, GTPBP8, TRIP13, ZNF443, ERCC8, H2AC12, TAS2R30, ADCY8, RADX, ZNF699,
TAS2R42, ASDURF, KLHL40, EBLN1, DNAJC1, ETFBKMT, OSTM1, MRPS5, VAMP7, MED31, RNASEH1, ZNF679, ZNF773, SYTL2, ALG10B, CFAP96, MPV17L2, ARMCX3, WFDC13, OR10H2, SCN4A, ATAD5, CCNJ, UBA5, IL36G,
TRAF6, ALG13, VSX1, WASHC4, GXYLT1, TMBIM4, SEC23IP, SYT13, XPOT, RHOQ, ANXA13, AQP11, CPA5, NOL6, HORMAD2, LRRC23, ZBED5, COL6A5, EAF1, CYP2R1, MPO, ZNHIT3, TBK1, TAF11L10, ARHGAP6,
KIF5C, BLTP3B, ZNF419, LTV1, POC5, ZNF724, CMAS, ZNF829, TCEAL5, ZNF583, HIGD1B, TOP2A, ACTL10, SLC22A8, CDC37L1, TMPRSS4, ALPP, RPAP3, SLC25A15, NEK2, TERT, FCHSD1, CBX8, SLC25A40, RXYLT1,
ZNF600, ACTL8, KCNH4, CCT8L2, SKA3, KRIT1, FAM133A, APAF1, JMJD6, DENR, ALS2, PCSK5, ZNF441, HAUS6, NUF2, SLC16A6, AKAP12, DNAJC24, SLC38A6, OR7A10, EXOSC8, TRIM50, SLC35B3, OR9G9, RHEBL1,
CASD1, G2E3, ANKEF1, OR2AG2, CCNL1, DLAT, RAB33B, APOM, GTPBP10, ZNF181, TTK, HYKK, DMRTB1, UFL1, PRAMEF12, COG6, ENDOG, PNMA3, TEX10, HNF1A, HJURP, GPR180, MBL2, ZNF140, ZNF568,
RBIS, ITCH, GK5, ANKRD26, OR6T1, PUS7L, PAQR3, ASAH2B, VWDE, CSH2, ATL2, ARMCX5, WIPI1, TAS2R14, ZC3H8, DSN1, IL23A, PADI6, ADGRG7, TMEM182, BRCA2, TRNT1, PYROXD1, KRT71, KIF21A,
TAF11L12, RBMX2, ZNF570, LYRM7, CENPF, NAAA, ZNF367, LIN37, POC1B, C6orf120, NXPH4, ERICH6B, TUBAL3, CCT6B, ZNF563, ERCC6L2, GOLT1B, BUB1, RAD51C, LPO, FERRY3, CFAP70, CYCS, CHEK1, CCND3,
CHST1, ENOX2, EFHC2, HAP1, OR4C3, XK, TMC2, ENPP1, ALDH2, RBM26, CEBPZOS, IRGM, RGPD6, SUPT7L, RAB40A, ZDHHC15, RPH3AL, OR6A2, POGLUT3, ESCO2, ZPR1, RDM1, ADAMTS6, PRLR, ZNF92,
ZNF347, ASPG, KIR3DL3, SPATA31A6, RARS2, SPTLC1, ZNF480, RRP12, TMEM17, PLK4, NUFIP1, NEK10, EPOR, IFT74, KRT26, ZNF461, CYB5R4, SOCS4, UCN2, NECAB3, ODF2, C1orf94, ADORA2B, NUSAP1, KRT82,
ATG4A, TAS1R2, STIL, RGS22, GOLGA2, TNPO1, C2orf78, BECN2, AGGF1, CCDC90B, OTOP2, FASTKD3, LGALS9C, KCNMB3, SUN3, GH1, NANP, EID2, CYP11B1, CDRT15L2, ZNF235, STXBP5L, THAP5, TAF11L7, ZNF780B,
CFAP47, SPDYE15, CEP295, SLC35B1, ATAT1, RAB39B, KPLCE, ZNF569, PSMB11, CEP57L1, MIMS2, ZNF141, NDUFAF2, KIF23, ERGIC2, CIMIP4, CDCA5, PLEKHA2, UBE2T, B3GALT9, HERC4, LACC1, ZNF813, CENPU, SLF1,
SCN10A, TAF9B, PHACTR2, TMEM168, DDX55, FOXD4L5, SLC31A1, PSD3, MED21, ALG8, ZNF302, GHSR, TIMM23B, NPAT, ULK4, ZSCAN5C, ZNF559, ABITRAM, EXOSC5, UCP1, DEPDC1, PTCD3, UMOD, CENPK, KRT76,
IL17B, S100A7A, PHLDB3, VWA3B, RCN1, ZNF121, PPP1R42, PBK, CKS2, NAA35, CLASP2, COQ10B, PYGO1, OPALIN, ZCWPW2, CFAP91, NAP1L2, EIF3F, FAM133B, TDG, ACKR4, BCAT1, ABCB7, POLR1G, CSHL1,
SGO1, TRIM42, IGFN1, ZNF440, CDKN3, IFT70B, E2F3, CHPT1, GH2, SLC22A12, ZNG1F, CLEC2A, KRT74, ZBTB33, FANCD2, SBNO1, ZNF841, MAP10, OR10A4, SGO2, KIF20B, FRA10AC1, TDRD9, DNAJC2, PPIP5K2,
ZFP37, HOXA13, COX11, ATP6AP2, POLR3F, FAM8A1, PHOSPHO2, ZNF354B, TBC1D32, DUS4L, SLC25A14, ZNF540, ZNF197, ZNF404, DCUN1D5, CACNA1S, FEN1, NSUN2, CCN6, ATG12, CHIC1, FUCA2, NKAIN1, MORC4, PTPDC1,
CNTRL, XPA, PSMD10, FAM76B, CEP290, NEXMIF, CDH17, POLK, LRGUK, DDX39A, ZAN, SLC39A11, C5orf52, MRPL42, NANOGNB, SPACA4, EDA2R, BMPER, MON2, RMDN1, NDUFAF7, THOC3, C6orf62, TOPAZ1, USP15,
OR7A5, WDR88, ZNF805, ZDHHC23, ARGLU1, LRR1, DNAH7, TMEM41B, CCDC122, OR51G2, FAM111B, ALG2, ETAA1, MPZ, ETFRF1, MAGOHB, PAFAH1B1, ZNF432, NOL8, COG3, RAD51AP1, IL22RA2, NCR3LG1, BRINP1, CLDN24,
TMEM263, ZNF84, GSX1, TDP1, LUC7L3, ZNF766, OR10Z1, ZNF587, DMAP1, SPIN3, APPBP2, FYRD1, RINT1, LZTFL1, DEPDC1B, NUDT11, DYRK4, TVP23B, CFAP69, ZMAT1, ELL2, H2AC11, TMEM210, PIH1D2, BORA,
TAF9, TEX101, OTULINL, TTC32, GRPEL2, HPSE, CPSF6, SPEF2, NOXRED1, POM121L2, LURAP1L, DIABLO, FAM217B, LSM5, H2BC15, CLDN12, E2F8, RLIM, TMEM161B, HCCS, CD302, ZNF761, KCTD9, GAST, ZNG1C,
ZXDA, TRO, NKX1-2, PHTF2, UPRT, PIGA, EFCAB11, PCF11, FAAP24, MND1, SREK1, HSPA13, AKAP9, C9orf43, RBM3, PLAA, TOPBP1, CSGALNACT1, MMGT1, HSPA14, CEBPG, NCAPG, GOSR1, PSMD12, ZNF675,
PIGW, CASP8, ZNG1E, WDR5B, GATAD1, CCDC14, SMAP1, TMEM237, UBE2V2, ZNF283, ZNF846, TMEM126A, CREBZF, MYH4, NCEH1, MASTL, RAD17, MYH8, UBE2C, GSPT2, NKAP, XRCC2, DOCK11, SMIM14, PCDH8,
TMED2, SPATA31E1, KICS2, HOXB1, OR2Z1, KRR1, ADAMTS20, RAI1, MTHFD2L, ZNF729, RPP40, IFT70A, DLX2, MAGED4B, XIRP2, CADPS, ZNF431, DMAC2L, EXOSC3, ABHD13, TRMT11, SLC17A5, IRAK4, OPA3, SSUH2,
KRT37, MCMDC2, PSIP1, BORCS7, KIF11, EPB41L4B, ZNF10, CHMP2B, TMEM233, NR1I2, BTAF1, CST9, ANKRD49, KRT34, ELP4, GADD45G, PASD1, SPAG11B, ACAD11, NOL7, COQ3, ZNF260, ASF1B, SLC16A9, POU4F1,
GABARAPL1, MZT1, CCDC150, ZGRF1, SFTPA2, ELMO1, DORIP1, DUSP3, CCNC, PPP1R12C, KIFC1, GZF1, CHST13, FBXO4, IFNW1, ACVR1C, ACTR3B, ZNF557, PTRH2, NSUN3, ZNF226, BBOF1, MTBP, ASB10, DYNLT3,
FANCI, RACGAP1, RAB21, CENPH, GOSR2, ANGPTL5, TTC23L, ARHGEF28, IFNL3, SLC17A2, CDCA2, SETD9, COMMD9, SGMS2, KLHL35, TMX4, NDFIP2, DGKE, OR9I1, SUPT20H, TEKTL1, HTATIP2, GJD3, MTNR1B, RMP64,
HACD4, FAM153A, BPIFB6, POU4F2, BBS5, ZNF793, BOD1L2, ZNF224, RNF141, RNGTT, CBY2, TBC1D26, PDPK1, ZNF714, TMTC3, NUDT15, TCERG1, PNPT1, KRABD2, SAR1B, ARMC2, EIF5, CFAP210, ZDHHC17, PCDHA4,
IFT80, MTM1, TMEM243, ORC3, CCDC59, ERCC5, LLPH, KLHL11, PPHLN1, SPATA31A3, CLN5, APOA5, SLC38A1, NUP62CL, MCTS1, MDM2, C1GALT1C1, DNAJC25, MRLN, VMA21, WSB1, LRRC72, SLC25A27, CSH1, UFM1,
TAF1D, YIPF6, NNT, TECTB, ARMCX2, NHLRC3, BAG2, TXLNG, FARSB, KRT85, C11orf71, RDH10, OR2T2, TBC1D8B, ZNF254, RTKN2, STK17A, GHRHR, FANCL, CEP152, TSPYL2, ZWILCH, TRIM59, CCNE2, GFPT1,
ASPM, RBM48, THOC2, KIAA1586, ASAH2, LYRM2, CTSA, ZNF799, MAP3K7, LUC7L2, DNAJC21, RAB22A, SLC36A4, ZNF550, TAF11L11, ELMOD1, OR4X1, PKD2L2, SYSRN, HECTD2, SLC35B4, DDX10, PPP1R3D, CENPE, E2F6,
PHF14, CMC4, CYP26C1, SRSF6, SPATA4, ZNF207, PRKAG2, RHOD, ZNF451, BRI3BP, PGLYRP2, VSIG10L2, MUC4, ENPP4, UBE3D, RRM2, DIS3, KRT3, GALNT6, SLC4A8, C5orf34, COASY, ZNF510, TOMM70, ZNF547,
SLC2A13, LGALSL, OR8G5, ZNF439, TMEM38B, RWDD1, USP13, ZNF83, CCDC73, CYP11B2, DBF4, ARFGEF2, POU3F4, PJVK, LRIF1, KRT38, CIP2A, BNIP3, PRSS38, CENPW, HAS2, TAS2R20, HMMR, SPATA31D1, RXFP2,
DYNLT2, GPR155, GJB4, SHLD3, TAF11, KIF20A, TTC14, OR11H6, CDC27, ZNF527, WNT5B, RIC3, ZNF449, GALNT5, ARMC3, DPH3, IKBIP

Down-regulated or lower (1101):
FGF1, EPHX1, SPTBN1, TRIM8, MAOB, TTYH2, SLC38A1, CACNA2D4, S100A14, KLK12, ID1, CD81, PLPPR5, DNMT3A, SFXN3, HSPB7, RXFP1, CXCL13, GSTM5, CHRNE, MOB3A, SLC27A2, F8, SPARCL1, FLNC,
MN1, DSCAM, HOOK2, NRG3, ADAMTS12, RASSF9, JCAD, SLCO2A1, COL25A1, NDNF, LGALS3, FLYWCH1, LITAF, CCDC102A, UGT2A1, KLHDC8A, NBEAL2, FAT4, RHOV, ZNF488, WNT16, CCDC74A, FAXDC2, CELSR1, HSD3B7,
SARDH, IFT140, ITGB6, PHLPP1, ABCA2, IQGAP2, SGSM1, BCAN, TBC1D5, IL17RD, CNTNAP4, EPPK1, MAML1, SRL, FSHB, CX3CL1, ETS2, GABRA4, CD38, ADAM28, UGT2A2, LHX3, HIVEP3, CLDN9, VASN,
CBFA2T3, ZNF592, CYP2S1, MTSS2, ATP8B4, MAML3, SEMA6A, MDFIC, TMEM43, PLEC, TNFRSF10A, PPDPF, OPCML, MUSK, NREP, SNX31, PLEKHG5, SLC7A2, GFRA3, SBF1, ADGRA3, FSCN2, FAM240C, MRC2, CNTNAP3C,
MYO15B, DDR2, PIWIL2, USP54, CIMAP1B, ZBTB18, ABCA13, S100B, TAB1, TRIM29, NMU, CA8, FBN3, BMPR1B, PPP1R17, SPOCK1, ZNF213, PRL, SULT1C4, SLC1A3, FBXL16, SCX, SYPL2, RAB34, MAP3K4,
CLN3, TGIF2, LYPD6, AP2A2, SLPI, HRNR, PLCH1, BMP6, S100A11, C6orf15, ZNF319, DEFA1, FCGBP, DGKK, VSTM1, ZNF462, CADM2, KLHL1, NEFL, DRD2, SMPDL3B, TNFRSF18, CASP9, KRABD3, OSR1,
SUSD6, ARHGEF2, CCDC88C, TTYH1, TMEM47, ARHGAP17, GAS2L1, GFRA1, UNC5C, PRDM2, RAPGEF1, MAP3K8, PADI2, TIPE3, HOPX, GBP6, ADAM19, DOK5, FSCN1, SMAD7, SOD3, SELENBP1, PRSS50, NUPR2, PI4KA,
SERPINE2, CFB, CAMSAP3, NEDD9, VIPR2, PMAIP1, KIAA1671, AGTR1, ESAM, GLDC, SLC44A2, ENTPD8, CDH20, EP300, AHDC1, NBPF26, CPTP, PTGS1, NDRG2, TMEM139, EGFR, MCF2, SYNPO2, ANKK1, KRT4,
TMPRSS6, RGS4, HS3ST3B1, HSPB1, S100A1, ACADL, IRX1, EGFL6, PHYHD1, CNNM4, SETD1A, PRPH2, TMEM98, ADIRF, CNIH3, KCNA3, ABCC1, H6PD, GLUL, DPYSL2, CEMIP2, PPP1R1C, NPY1R, ZFP36L1, GNA14,
NPFFR2, GYPC, KCNN3, ATP1A2, INTS11, ZFPM2, TPBG, FST, SCAP, NFIB, S100A13, C3orf52, FGD6, NTN4, CALML4, ANGPT1, SLIT2, TSPO, ZNF609, ISLR, ITIH5, ADGRE5, ALOX15, PLVAP, SRGAP2,
FLT4, MMRN1, LAMB3, FGFBP2, CAV2, HES5, BCOR, FLRT2, CRLF1, MPZL2, TSC2, NXPH1, PIEZO2, NPRL3, GNB3, KLHDC7B, SLC27A3, NRK, KNDC1, SLC39A12, TNFRSF10D, SREBF2, FYCO1, OLFML2A, GAB2,
KRT7, CRISPLD1, ST18, DPYSL3, GRIK5, P2RY1, CRIM1, SELL, GABRG1, MTMR3, PRSS36, CD40, EMILIN2, CD93, TSHZ1, BHLHE22, SHROOM4, FLOT2, ST3GAL2, TOX, FAM78B, MCF2L, DNAJC22, SVEP1, ATXN7L2,
EFCAB8, KRT19, CPAMD8, SLC16A2, ADCY9, PRR5L, GATA5, TRIOBP, THBD, SERPINF1, SLFN12, AMPD1, EMP1, ATL1, PRSS22, SLC13A3, DNASE1L3, RIPK2, TIMP3, KLHL21, PRELP, S1PR1, ARHGAP31, EPHA2, TAL1,
ARHGAP29, PLXNB2, TRIM46, RBM47, INF2, MYH10, ZFP36L2, KANK3, PLAUR, FAM163B, ECRG4, CNN3, LIX1, PACS1, PROK1, IGSF11, C4A, ROBO3, ITGA6, SOX9, WSCD1, TYRO3, BAHCC1, MBNL3, MPRIP,
PIEZO1, TGM2, GRAMD2A, CBX7, S100A10, FAM124A, ANKRD18A, CCKBR, HS3ST4, CMIP, FUT9, WWTR1, PCDH11X, BCL6B, RIPOR1, GALR1, ASIC4, PLCB3, IQCJ, IPCEF1, CCN3, SCIN, AGRN, TMEM221, ACKR2,
TSPAN8, OPRK1, INHBB, NEFM, SAMD5, TMEM132D, TLL1, PDZRN4, LTBP1, MINDY1, ACKR3, SULT1A2, DGKD, PSKH1, LTBP4, SCGB1D2, CHODL, CRB2, TMTC2, MYL9, SCN2B, SOX1, SCGB3A1, IGFBP7, RASIP1,
SEMA3E, SLC6A8, HS3ST1, RCC2, NFE2, AFAP1L2, CLDN11, IL4R, SCRIB, BPIFB3, GAS1, RARG, SMOC1, CHST9, RASL11A, TSPAN18, RBFOX1, SKIDA1, NHERF1, MRO, BMP7, COL9A3, HNMT, TNRC18, SEMA4B,
DLC1, WNT5A, WFIKKN2, ALDH3B1, GLRA2, DLST, FMOD, COL16A1, TTLL6, SMARCC2, PARD3B, STAT6, XDH, GALP, TGFBR2, VAT1L, TNFAIP2, SORCS1, GNAZ, PGGHG, GPR50, EPHB6, PABPC4L, CSNK1E, ADAMTS5,
SYT1, LTC4S, PDCL2, ITGA2, STAU1, EGFL7, GPT, ARHGEF4, CHD7, NOXO1, GNA15, TEAD2, MGAT4B, C19orf33, NPDC1, GRIN2B, RASSF6, PEA15, ANKRD35, SCUBE3, CCL19, LYL1, SPRY1, SLC25A34, CSMD3,
EEF2K, ARHGEF40, LMNA, REST, UBR5, PRTN3, ADGRL2, CA4, CRYAB, TNNT1, ETV6, SRCAP, RBP3, RIPK3, TENM4, AGR2, SZT2, LMO2, TM4SF1, IL33, ADAMTSL2, CT45A7, SSC5D, TBX19, AOX1,
SCARA3, ACAP3, PYGM, PNLDC1, TRPM3, SLC44A5, HGH1, CYP3A4, NRBP2, THBS4, NTN1, PRRT1B, PLTP, DTX2, GPC1, ZFHX3, AQP4, PLA2G6, DGKB, VANGL2, SIX6, YAP1, RORA, DHRS7C, MEGF6,
CRYM, PCDH7, ZNF362, NIPAL3, STAB1, BBOX1, COL11A1, ARHGAP42, BCAR3, DSPP, SELENON, BST2, TMEM94, CNTN5, NPR1, MACF1, PLPP2, SUFU, PACS2, BLACAT1, PRKCQ, DACT2, BTBD2, C16orf89, TLCD3B,
NOD1, COL6A6, NPHP4, CILP, PIK3R6, IFNLR1, NOTCH2, SLC2A12, HIP1, FGD2, CDH2, ATP2B4, STMN2, PCDH10, SPHK1, CPNE5, NBPF6, SLC34A3, WNK2, TH, MCTP1, CREBBP, NUMA1, ACSF2, H2AC4,
WASF2, FZD7, MICA, STRIP1, ADARB2, FREM1, TRIP6, ACSL5, YY1AP1, SCUBE1, SH3RF2, KCNJ9, GPR39, EXD3, CASZ1, SCNN1B, ACP3, LRP5, CCL14, SERPING1, LAMA4, VAMP5, FAM234A, TTC28, GAREM1,
PROM2, AEBP1, RGPD1, SLCO1A2, PDE6A, ERBB4, ATP2A2, RUBCNL, ZBTB12, GRID2, GMNC, PRICKLE1, TRDN, EPHB1, CIDEB, LILRB2, CATSPERB, GLDN, HEY2, NADK, EPHA4, ENTHD1, NEUROD1, ELOVL2, COL4A5,
FOXP2, TRPM4, ST6GALNAC2, CUBN, SCNN1A, SACK1F, SERTM1, ASAP3, PCDH15, ZNF804A, CLDN8, LAIR2, ALDH7A1, RXFP3, NAPRT, ANXA1, CDH5, ENTPD2, CATSPERQ, HTR1F, GPC4, NANOS1, FAM107A, ACTN4, ETV4,
FLRT1, CDH19, CDC42EP5, HEPH, BAIAP3, SOX3, ATP1B2, LHB, COL4A6, SERPINA1, SEMA4D, ESR1, TMEM244, C22orf31, SLC47A1, DUSP2, ATP13A4, PPARD, CDC42EP1, RBPMS, DDX43, MCHR1, TMPRSS2, VWA2, CA10,
GLIS2, RAB11FIP3, TNFRSF25, TLE4, CELSR2, CTSZ, VSIG1, ADGRL4, EVA1A, NWD1, CIC, ETS1, FGFR3, MEGF8, BAMBI, TTC24, POMC, ENPP6, GPC3, ARSJ, GSDMD, RORB, ARL4D, CNN2, SPOCK3,
ECHDC2, LMF1, NSMF, PAQR4, FREM2, CPXM2, BCHE, TACSTD2, NUPR1, ABCA3, GABRP, ERBB3, SLC15A1, CUX1, EFEMP2, UNCX, WNT2, LRFN5, ZNF469, RASEF, STING1, MXRA8, MATN2, LONRF3, FNIP2,
PBX1, LTBP3, SRRM2, PALMD, HMX3, FOXO6, CALCRL, LMOD3, IGFBP3, GSE1, ARHGEF26, SVOPL, ASCL1, GPM6A, NOTCH2NLB, INPP5J, TGFBR3L, ID4, MROH6, NOTCH1, DCC, PROP1, CYP4B1, IL1RAPL1, SH3TC1,
RAB17, GRIA4, LYN, LRIG1, FHIP1A, CRYBG3, GPHA2, LHFPL1, MGLL, AVPR1B, KCNIP3, ZNF521, KCTD12, NTNG2, ADRA2C, KLK11, FBLN1, TRPV6, PLEKHH1, OBSCN, LYPD1, SLC27A1, CHIA, SGK1, RNF224,
SLC2A4, OPLAH, UST, MMP2, FAT3, GPC6, ATP13A2, ISL1, CAMK4, CD109, UNKL, IGSF9, ITGA8, ADGRL3, ROBO4, C1QL4, LGALS1, IL22RA1, AOC3, ATOH8, RGS11, TMEM63C, ART3, CLCF1, GPM6B,
FAM181A, RP1L1, MFAP4, FNDC7, CES1, NBPF4, MDFI, TAS1R3, ZNF608, EDNRB, STK32C, NKAIN4, SLC13A4, LAMA5, RND1, OLFM3, PRSS12, BMP2, PGAP6, CSK, SCARF1, TNS1, SPPL2C, TCEA3, COL8A2,
PTPRU, ATG7, PGR, DPP10, MAP2K6, ANOS1, PLEKHM2, BCAR1, PLEKHG1, NKAIN2, MAFF, TRIM62, TTLL12, FES, APLF, ALDH4A1, MGST1, MAPK15, CERKL, DPYD, SMTNL2, BCKDK, TBX3, ITGA5, SLC17A3,
PHC2, ASTN2, ADAMTS3, TACC2, CLEC3B, RHOJ, ITGB7, MGAT4C, PDPN, GAL3ST4, CSF1, LPCAT3, HPN, IL20RA, CHRM3, SPON1, MMP14, PCDH9, PLA2G4A, NRARP, KCNH7, TIE1, EPHA5, RARRES2, SLC19A1,
PI16, CAPN15, SBK1, PEAK1, LGR6, FABP7, PRRX1, HCN1, ANXA11, CNTNAP2, CRHR1, EGLN3, WSCD2, SFRP2, LMOD1, TRMT9B, SDR16C5, MSLN, PCDHGC3, ALOX5, TPH1, GDPD2, FLNA, SLITRK5, FSTL5,
SLC49A3, FBN2, PACSIN3, PCDH18, MFAP3L, ARHGDIG, CGB3, CCL26, SORBS1, COL9A1, PDE7A, KIF26A, IGFBP5, NCAM2, PCDHB15, BCAM, DLGAP1, TMEM72, ITPKB, PIGQ, SPATS2L, TAGLN, CHRNA4, DCAF12L1, GRAMD1A,
FOLR2, PDGFC, ADGRL1, TPTEP2-CSNK1E, NLGN4X, F3, VIM, MYOZ3, PTPRQ, SLC16A12, ADAMTS18, AJUBA, PGM5, CPZ, RSPO3, LRRC8E, ERBB2, TMEM63A, ADAM10, CTRL, HEY1, TMEM132C, SLTM, UBQLN4, EFNB1,
CPNE2, CABLES1, EPB41L4A, CWH43, GAS2, SEMA3D, ABCA7, ITGB4, STON1, CACNA2D2, AHNAK, CORO2B, TMEM201, FUOM, ID3, KIAA0040, NANOS3, SETBP1, RHBDF1, CLIC5, LUZP1, COL8A1, FRMD4A, ST6GAL1, TMPRSS3,
FGFRL1, MIA, SLC26A7, NTF3, IGSF8, KLHL17, MECOM, ANTXR1, CARHSP1, PLSCR5, PARVA, PCDH12, DBH, NTF4, NFIX, MED15, KCNJ16, BCO1, NHSL1, NEO1, PRSS8, CNKSR3, CDKN1C, CALCR, COL6A1,
BARX2, MUC1, DPPA4, SEMA3B, LIPF, CD82, ASXL3, EPHX3, RERE, FRMD4B, KLK10, WDR86, RANBP3L, GLI3, MASP1, SOX2, ARHGEF11, BMP5, SPDYE8, EEIG1, CFH, CCDC81, AGR3, ANKRD11, EPAS1,
GPC5, PKNOX2, AREG, CXCR4, CHRDL1, LINGO4, EFHD1, KDR, SDC4, MFAP5, LRRTM4, KREMEN1, NGFR, GPER1, STXBP6, NGB, CRB1, DCHS2, SIRPA, COL21A1, AIF1L, AGMO, ARVCF, ZNF516, PCDHA1,
PPY, BNC2, MLLT1, JAG1, ZNF496, BHMT, GNG11, TDO2, CRTC3, KCNQ2, HSPB3, ADCY1, BCL9, BRINP3, EMCN, PATJ, C9orf152, ADGRB1, NPY2R, MYH9, DEF8, PROKR1, CUX2, CHL1, DDIT4L,
RAPGEF5, RPS6KA1, SIPA1L2, C6orf141, CTRB1, PDPR, ITPKC, LRRC4, LRP2, COL11A2, EFNA1, FGFR2, SEMA3C, GJA1, HS3ST3A1, LEFTY2, CAVIN1, MMP13, PPFIA1, MMP15, UCN3, F5, HES4, OSBPL5, SAMD11,
ISM1
